Downregulation Methyltransferase Setd2 Imatinib GSE124894 1
Homo sapiens, Enrichr library RNAseq Automatic GEO Signatures Human

Study: GSE124894
Set type: genes differentially expressed between conditions of a GEO RNA-seq study

Up-regulated or higher (250):
SEPHS2, VSIR, SPX, CHAC1, HSPA1B, HBB, SPARC, SESTD1, ABI1, UNC5B, H1-2, OR51B5, HSPA4L, MYOF, YES1, GSTO1, PAGE1, GAGE2A, GSN, RP11-844P9.2, CR1, PGAM1, HBZ, THEMIS2, AKR1C3,
HERPUD1, CDH23, REEP6, JUN, PAPSS2, DOCK5, HSPA5, OAT, FRMD3, CAST, RRN3, MTHFR, DDIT3, NR5A2, PPM1E, DDIT4, PDE2A, PXK, KIF2C, LGALS9, CTH, TLE4, HK1, SLC39A11, RAB8B,
TUBB4A, MINPP1, SPIN4, TMPRSS15, TRUB1, CAV1, CCDC6, PGD, ANXA1, HSPA1A, SLC2A1, TSSC2, TET1, CPED1, SLC48A1, DDX24, PDK4, GGT5, TRIM25, BACE2, DLX2, EHD4, SH2D1B, DNAJB9, C5AR2,
PTTG1, NPTX1, NSMCE4A, S100A6, SLC25A39, AFAP1, SMAP2, EMC10, HLA-A, SEL1L, FAM107B, MKI67, H2AC19, GTF2A1, TMEM14B, CH17-264B6.3, NQO1, GHITM, MOCS1, SUPV3L1, TFAP2A, NFKB2, RCOR1, VAPA, VEPH1,
IDE, SLC2A13, ALPL, PCCB, CEP55, HLA-B, ANXA7, PRG2, SYNPO, HLA-C, ARMH1, B2M, AMMECR1, EPS8, TPM1, CCNB2, SLC16A9, ATP8B3, H2BC12, CEP170B, SNRPA, HBA2, ITGB1, SDF2L1, MEF2B,
PTPRVP, SERPINB9, AKR1C2, RRP12, TUBB2B, FGFR1, NTS, PITRM1, KIF20B, RBM47, ANXA2, IFI30, LDHD, ZWINT, FAM89A, PIK3CB, NIBAN1, ST8SIA6, ITGA8, ST6GALNAC1, DNAJB5, PAQR5, PTEN, BAG3, ZNF670,
CD38, F2RL3, ITGB4, VENTXP3, MTFR1, STRIP2, NCOA4, MXD1, ITM2B, BMS1, YME1L1, SRGN, PKP3, WARS1, ENPP3, TEX19, SLC6A19, GLRX3, HBD, SCN4A, HNRNPF, ASNS, TRIM16, CD163L1, SDC2,
CD52, PALM2AKAP2, ARHGAP19, EEF1AKMT2, S100A4, PRDX3, ITGA9, VRK1, GSTM3, DAPK2, FLYWCH1, FBXL13, MT-ND4, FTL, PCK2, HSD3B7, HBA1, PIP4K2A, FAM3C, ERLIN2, SEC23IP, GCKR, CDK1, AKR1C1, ID2,
CDKN2B, TACC2, CUL2, APOC4-APOC2, HJURP, BUB3, TRIM67, SPTA1, SNAPC1, TYROBP, RGL3, S100A16, TUBB2A, H2AC6, SGMS1, BUB1, RAB27A, GMPR, NDUFB8, CD4, SLK, KCNK1, NLRC5, RGS6, HBE1,
ALDH18A1, STK32C, ZNF492, CTTN, GFPT1, ATP2A3, CTSH, CD3D, ATP1B2, LEPR, TEX30, KCNH2, VCP, C8G, GJA1, DNAJC3, GK, IL1RAP, DES, PLIN2, CDH12, SLC66A3, TIMM23, LINC02693, MAPK8

Down-regulated or lower (250):
ABCB1, ABHD17C, ABL1, ABLIM1, AC011043.1, ACVR1B, ADAM28, ADAMTS5, ADCYAP1, ADD2, AFAP1L1, AFF2, AFF3, AKT3, AMHR2, AMIGO2, AMPD2, AMY2B, ANKRD33B, ANKS1B, ARFGEF3, ARHGEF9, ARRB2, ASIC4, ATP8A1,
B4GALNT4, BCHE, BCR, BIN1, BLCAP, C11orf21, C1orf21, CACNA1H, CACNG8, CAMK1D, CCDC50, CD33, CD34, CD40, CD44, CD79B, CDH2, CDH5, CEMIP2, CFH, CH17-264B6.4, CHD5, CHD6, CITED2, CNRIP1,
COL2A1, COL6A1, COL6A2, CPNE1, CPS1, CRACR2B, CREB5, CSAG1, CST11, CST12P, CTSG, CUBN, CYFIP2, CYTL1, CYYR1, DBNDD2, DHCR24, DMXL2, DNASE2, DOCK10, DOK4, DUSP4, EBF4, EMILIN3, ENC1,
ENG, ENPP7P1, EPAS1, EPPK1, ERG, ESAM, ETS1, EXOC3L2, F8, FCER1A, FEV, FGD5, FKBP1A, FLI1, FMNL3, FOXB1, FREM1, GABRE, GH1, GP1BA, GRAP2, GSTM2, GYPE, HDC, HEBP2,
HEG1, HLA-DRB4, ICAM3, IGSF10, IL16, IL18R1, INSIG1, ITGB1P1, ITGB5, JAK3, KAZN, KCNC4, KCNK17, KCTD15, KDR, KIFC3, KIT, KLHL1, KRT18, LAMB2, LIF, LIMCH1, LIN28B, LPIN1, LPIN3,
LRRC32, LSS, LST1, MAGEA3, MAP4K2, MAPK11, MAVS, MCF2L, MECOM, MET, MEX3B, MMP2, MMRN1, MPL, MPZL3, MROH7, MS4A3, MSANTD2, MUC20, MYCT1, MYLK4, MYO16, NAALAD2, NAV1, NBEAL2,
NCALD, NCOA5, NEDD9, NFATC4, NLRC3, NOSTRIN, NPDC1, NYNRIN, OGFRL1, OGT, OTOG, P2RX1, PCBP3, PIK3R5, PITPNM2, PLA2G6, PLCB1, PLCB2, PLCB4, PLCXD1, PLEK, PLEKHA5, PLEKHA6, PLEKHA7, PLK2,
PLVAP, PNMA2, PODXL, PRAM1, PREX1, PRKG2, PROCR, PRSS57, PTGS1, PTPN5, PTPRCAP, RAI14, RAP1GAP2, RASAL3, RASIP1, RASSF2, RCBTB2, RGPD5, RGS19, RIPOR3, RP11-111M22.2, RP11-468E2.2, RYR3, SACK1A, SASH1,
SASH3, SCD, SCN9A, SH3BP1, SHANK3, SIGLEC10, SLAIN1, SLC13A3, SLC22A15, SLC44A5, SLC45A3, SLC4A11, SLC7A8, SMIM26, SMYD3, SNHG32, SNRNP70, SORL1, SRC, SREBF2, STK4, STRA6, STX16-NPEPL1, STX3, TBKBP1,
TCAF1, TCN1, TEK, TIE1, TMOD2, TMT1A, TPM2, TPT1, TRAF3IP3, TRIB2, TRIM10, TRIM15, TSPAN32, TTLL10, TUBA1A, USH1C, VASH1, XYLT1, ZAP70, ZBTB16, ZBTB46, ZCCHC3, ZNF331, ZNF521, ZNF704
